Organism: Mus musculus
Source: Enrichr library RNAseq Automatic GEO Signatures Mouse
Set type: genes differentially expressed between conditions of a GEO RNA-seq study

Up-regulated or higher (250):
4930579G24Rik, 6030458C11Rik, Aaas, Abcg2, Acap1, Agfg2, Akr1c13, Amdhd2, Anapc5, Anxa1, Ap1g1, Apobr, Arhgap4, Asf1b, Atad2, Atad5, Atp6v1h, Rad54l, BC035044, Bckdk, Blvra, Borcs5, Brca1, Brip1, Bub1,
Capg, Caprin2, Ccdc82, Ccnd3, Ccnh, Ccr2, Cd200r4, Cd300lf, Cd55, Cdc42ep3, Cdc45, Cdc6, Cdc7, Cdca5, Cenpi, Cenpm, Cenpu, Chaf1b, Chek1, Chtf18, Cltb, Cmpk1, Coro1c, Crot, Ctnna1,
Cyfip1, Dars2, Dck, Cit, Dhfr, Dna2, Dnajb1, Dnajc9, Dnmt1, Dok2, Dscc1, Dsn1, Dtl, E2f7, Ercc6l, Esco2, Espl1, Exo1, Fam111a, Fanca, Fancd2, Fanci, Fancl, Fcgr2b, Ferry3,
Fgr, Fignl1, Fkbp10, Gen1, Gins1, Gins2, Gmnn, Gpaa1, Gpd1l, Gtf3c5, Hat1, Haus3, Haus4, Haus6, Hells, Hjurp, Hopx, Idi1, Ift27, Il10rb, Ints7, Ipp, Itgam, Itgb2, Itgb7,
Kcnip3, Kcnk7, Kifc1, Klhl4, Klra8, Klra9, Klrc3, Kntc1, Lat, Lbr, Lck, Lig1, Lpin1, Lrr1, Mcm10, Mcm2, Mcm3, Mcm4, Mcm5, Mcm6, Mcm7, Mcm8, Me2, Meaf6, Melk,
Mis18a, Mlf1, Mtbp, Mtcp1, Myadm, Myo1f, Ncapd3, Ncapg2, Ncaph, Ndc80, Ndufv1, Nono, Nrgn, Nrm, Nup107, Oip5, Orc1, Oxct1, Paics, Paqr4, Pask, Pbk, Pcna, Pcyox1l, Pdlim1,
Piga, Pip4p2, Plcb4, Pmf1, Pms1, Pola2, Pold1, Pold3, Pole, Pole2, Rpa2, Prim1, Prim2, Prkacb, Prkdc, Prps2, Psmc3ip, Pxylp1, Pycard, Rad51ap1, Rad51b, Rad51c, Rad54b, Rbl1, Rbm43,
Recql, Rfc2, Rfc3, Rfc4, Rfc5, Rmnd5b, Rnasel, Rom1, Rpa1, Rps6ka5, Rrm1, Samd3, Saxo6, Scfd2, Sdr42e1, Sell, Sema4a, Sh2d3c, Sh3bp1, Shcbp1, Siae, Slbp, Slc10a7, Rfc1, Slc25a12,
Slc29a1, Slc36a4, Slfn9, Smc2, Snai3, Acat2, Sord, Spidr, Stag2, Stmn1, Stx7, Styk1, Sumo3, Syne3, Taf6, Tbc1d31, Tbc1d8b, Tcf19, Tedc1, Ten1, Timeless, Tipin, Tk1, Tmc8, Tmem18,
Tmem37, Tmx1, Traf5, Traip, Tti1, Tuba1a, Tuba1b, Tuba8, Tubb2a, Tubb4b, Tubb5, Tubg1, Tubgcp2, Ube2t, Uhrf1, Unkl, Vcl, Vim, Wdhd1, Wdr44, Rad51, Ywhaq, Zbtb8a, Zcwpw1, Zranb3

Down-regulated or lower (250):
2610005L07Rik, 9130230L23Rik, Abcb1b, Abcb4, Abcc1, Acod1, Adam8, Adora2b, Agpat4, Aldoa, Alg2, Alkbh6, Arhgef10, Arih2, Arv1, Asb2, Atf4, Atp6v0b, AU019823, Basp1, Batf, Bcl2a1b, Bcl2a1d, Bcl2l1, Bcl2l11,
Birc3, Blcap, Bltp3b, Camk4, Ccl3, Ccl4, Ccr7, Cd200, Cd27, Cd274, Cd3e, Cd82, Cd83, Cdkn1a, Cebpz, Chchd4, Cish, Clcf1, Cox17, Coxfa4l3, Crem, Ctla4, Ctsz, Cxcl10, Cxcr6,
Dad1, Ddx11, Dennd11, Dennd3, Dennd5a, Dgat1, Dlgap4, Dlk1, Dtwd1, Eaf1, Eef1e1, Ehd1, Eif2b3, Eif3j1, Ell2, Emb, Ern1, Fkbp11, Fndc3b, Fosl2, Fth1, Furin, Gabpb1, Gadd45b, Gadd45g,
Gbp5, Gdpd5, Gjb2, Gm10240, GM10491, Gm13370, Gm15280, GM15662, Gm26920, Gm29094, Gm29394, Gm9958, Gnl2, Gnl3, Gpr132, Gpr18, Gpr183, Gpr65, Gramd1a, Gramd2b, Gstm1, Gzmb, Hacd3, Hdc, Hilpda,
Hk2, Hs3st1, Icam1, Icos, Ifi211, Ifitm3, Ifng, Ift20, Il15ra, Il17rc, Il1b, Il1rl1, Il2ra, Il4i1, Il6, Ipo4, Irf5, Irf8, Irs2, Elk1, Kctd14, Kdm2b, Kdm5b, Kdm6b, Kit,
Knop1, Larp1, Lilrb4a, Lilrb4b, Litaf, Lratd2, Lrp1, Lrrc32, Lrrc41, Lrrc8d, Map2k3, Mfsd2a, Mphosph10, Msrb3, Myo6, Naa25, Nabp1, Ndrg1, Nfat5, Nfkb1, Nfkb2, Nfkbib, Nfkbie, Nhlrc1, Nifk,
Nop14, Nop16, Nr4a1, Nr4a2, Nr4a3, Ntmt1, P2ry14, Pdcd1, Pdcd1lg2, Pde4b, Pecam1, Penk, Pisd, Pla2g6, Plac8, Plaur, Polr1c, Polr3d, Pou2f2, Ppan, Ppm1l, Ppp1r16b, Prdx6, Prmt7, Psen2,
Psenen, Pwp1, Pxdc1, Rab20, Rab8b, Rabac1, Rbpj, Rcl1, Rel, Rgcc, Rilpl2, Rora, RP24-560O24.2, Rpl10a, Rsf1, Ruvbl1, S1pr2, Scamp4, Sec61b, Selenos, Serp1, Serpinb6b, Setbp1, Sh2d2a, Skil,
Slc19a1, Slc25a51, Slc25a53, Slc39a4, Slc39a7, Slc3a2, Slc7a1, Smim3, Smn1, Smox, Spag9, Spring1, Sqstm1, Srgn, Srl, St6galnac6, Stat3, Stat5a, Sult2b1, Swap70, Syngr2, Tab2, Tbc1d17, Tes, Tfrc,
Tgfb1, Tgif1, Tlcd1, Tmbim1, Tmem185b, Tnfrsf1b, Tnfrsf8, Tnfrsf9, Tomm5, Traf1, Trbc1, Trgc4, Trib3, Trio, Tspan13, Uba5, Ubald2, Ube2f, Ubl5, Usp2, Vegfa, Vsir, Zc3h12a, Zeb1, Zfp593

Set: Avidity Selection Killer Mcmv GSE129490 1
Study: GSE129490
